MIDN
Homo sapiens, CM4AI KOLF21J CRISPRi Gene Perturbation Atlas, Harmonizome

Up-regulated genes (195):
SOX30 MRC1 LMX1B IL1R2 FAM228B ASPHD2 SLITRK1 DAG1 MICU3 ACOT1 IAH1 TSLP SLITRK6 GADL1 SPDYE2B RNASE9 OR2L2 IL17B ATF7IP2 MS4A14 LY86 CLDN16 PMCH MEIS2 SYCN
ERF TMPRSS12 SRPX2 CSNK1G3 CLEC6A IL40 CD58 PNLIPRP2 NME6 GNGT2 LYPD6 SUN5 NEMP1 CLEC5A ADRA1A KCNB1 ATP13A5 DLL4 WFDC1 PLA1A C5orf46 RNF112 ARL5C C1QTNF8 ESR1
H3-7 ERAP2 NUDT5 TIMM44 LIX1 H1-6 DHRS11 OSR2 PAX7 OR6F1 TRIM77 PDE1B OR52B6 GREM1 CCDC83 ERICH4 IFIT1B NANOS1 ANKRD40CL SLC22A13 CTSS SPDEF CCDC154 ANGPTL6 MSMP
UBE2L5 AVPR1B ALDH1L2 SLC39A6 CDH20 ABCG8 ARHGAP15 SSTR5 HSPA1L HBG2 SPEF1 ZEB2 CILK1 PEAK3 PCDHB10 SERPINE1 ACOT12 BHLHA9 SP6 SLC17A8 CCN3 TAS2R10 TNFSF10 HKDC1 GSDMA
TMEM176B YIPF7 F5 CSTA MS4A12 LTF PRSS36 CCDC90B CST1 OR52E8 ERMN MAGEB1 NKX3-2 CENPC LIPJ IL2RB TRIM63 GPR52 GATA4 ASGR2 AP5S1 GSTT2 OR2A2 URAD ZNF783
SERTM2 SERPIND1 GCSAM TPSD1 DDC SBSN CYP4A22 INSRR CD27 OR2T8 ACE2 STING1 ARCN1 CYP4F22 JMJD8 HMGB1 USP50 SGF29 GYPB ACVRL1 PTGER1 ANKRD30B TNFRSF14 HIGD1C BAAT
MGAT2 SPMIP4 WDR44 SIX3 GBA1 GFRAL TLR8 HES2 SLC38A1 SLC22A9 GLP2R MEIG1 MEIS1 TG HES3 TAF15 IRGQ SOX18 ARMC6 CFAP184 BABAM2 KCNK18 ARGFX GAS2L2 NUGGC
IRX4 MTF2 ARMS2 SPMIP11 GABPA NPIPB15 GBP6 C3orf22 BTNL2 SLC12A6 RGS4 ABCA4 CD8B BHMT2 GABRD TMEM275 CCDC87 PGA3 SLX1B C10orf67
